# betaxolol-1592

Organism: Homo sapiens
Source: Harmonizome dataset CMAP Signatures of Differentially Expressed Genes for Small Molecules
Set type: small molecule perturbation
Association: gene-small molecule associations by differential expression of gene following small molecule perturbation
Measurement: gene expression by microarray

Increased expression (100):
- GJD2 (gap junction protein delta 2)
- MAST2 (microtubule associated serine/threonine kinase 2)
- KPNA4 (karyopherin subunit alpha 4)
- CDCA3 (cell division cycle associated 3)
- ELK1 (ETS transcription factor ELK1)
- SLC17A4 (solute carrier family 17 member 4)
- OGA (O-GlcNAcase)
- PDCL (phosducin like)
- DHX29 (DExH-box helicase 29)
- MTRF1L (mitochondrial translation release factor 1 like)
- FNBP1 (formin binding protein 1)
- SIGLEC7 (sialic acid binding Ig like lectin 7)
- APOBEC3C (apolipoprotein B mRNA editing enzyme catalytic subunit 3C)
- ARMC6 (armadillo repeat containing 6)
- IRF4 (interferon regulatory factor 4)
- NDRG2 (NDRG family member 2)
- MYO1C (myosin IC)
- CEND1 (cell cycle exit and neuronal differentiation 1)
- CCDC85C (coiled-coil domain containing 85C)
- WFS1 (wolframin ER transmembrane glycoprotein)
- SRBD1 (S1 RNA binding domain 1)
- PORCN (porcupine O-acyltransferase)
- XRCC4 (X-ray repair cross complementing 4)
- SPN (sialophorin)
- MUC5AC (mucin 5AC, oligomeric mucus/gel-forming)
- STARD5 (StAR related lipid transfer domain containing 5)
- SLC28A3 (solute carrier family 28 member 3)
- CD320 (CD320 molecule)
- ELF4 (E74 like ETS transcription factor 4)
- USP5 (ubiquitin specific peptidase 5)
- ASAP1 (ArfGAP with SH3 domain, ankyrin repeat and PH domain 1)
- PLD2 (phospholipase D2)
- BAHCC1 (BAH domain and coiled-coil containing 1)
- CNMD (chondromodulin)
- RAB28 (RAB28, member RAS oncogene family)
- KLK13 (kallikrein related peptidase 13)
- AHR (aryl hydrocarbon receptor)
- COL8A2 (collagen type VIII alpha 2 chain)
- SOD2 (superoxide dismutase 2)
- NTRK3 (neurotrophic receptor tyrosine kinase 3)
- ZNF510 (zinc finger protein 510)
- EFEMP2 (EGF-like fibulin extracellular matrix protein 2)
- ZSCAN26 (zinc finger and SCAN domain containing 26)
- NACA4P (NACA family member 4, pseudogene)
- MTMR3 (myotubularin related protein 3)
- MINDY3 (MINDY lysine 48 deubiquitinase 3)
- KPNA1 (karyopherin subunit alpha 1)
- SLC19A1 (solute carrier family 19 member 1)
- MYH14 (myosin heavy chain 14)
- SRSF7 (serine and arginine rich splicing factor 7)
- ACOT9 (acyl-CoA thioesterase 9)
- CNTNAP1 (contactin associated protein 1)
- RHOH (ras homolog family member H)
- SPDEF (SAM pointed domain containing ETS transcription factor)
- PTMA (prothymosin alpha)
- SGSM3 (small G protein signaling modulator 3)
- PEX26 (peroxisomal biogenesis factor 26)
- NAAA (N-acylethanolamine acid amidase)
- PIK3R1 (phosphoinositide-3-kinase regulatory subunit 1)
- ACTN2 (actinin alpha 2)
- RPL7 (ribosomal protein L7)
- MOB1A (MOB kinase activator 1A)
- PCYT1B (phosphate cytidylyltransferase 1B, choline)
- DLGAP4 (DLG associated protein 4)
- LRRC15 (leucine rich repeat containing 15)
- PIGZ (phosphatidylinositol glycan anchor biosynthesis class Z (Gwada blood group))
- PTGDS (prostaglandin D2 synthase)
- ALPK1 (alpha kinase 1)
- THRB (thyroid hormone receptor beta)
- RIOK3 (RIO kinase 3)
- FBXO9 (F-box protein 9)
- PLA2G6 (phospholipase A2 group VI)
- PER2 (period circadian regulator 2)
- SF3A2 (splicing factor 3a subunit 2)
- SDC2 (syndecan 2)
- DTX2P1-UPK3BP1-PMS2P11 (DTX2P1-UPK3BP1-PMS2P11 readthrough, transcribed pseudogene)
- SNX15 (sorting nexin 15)
- CEP85 (centrosomal protein 85)
- KDM6B (lysine demethylase 6B)
- EVL (Enah/Vasp-like)
- EFNB3 (ephrin B3)
- RABGGTB (Rab geranylgeranyltransferase subunit beta)
- GML (glycosylphosphatidylinositol anchored molecule like)
- TRPM3 (transient receptor potential cation channel subfamily M member 3)
- AP1S1 (adaptor related protein complex 1 subunit sigma 1)
- NAA11 (N-alpha-acetyltransferase 11, NatA catalytic subunit)
- PDCD4 (programmed cell death 4)
- PIGV (phosphatidylinositol glycan anchor biosynthesis class V)
- BICD1 (BICD cargo adaptor 1)
- METTL5 (methyltransferase 5, N6-adenosine)
- CASP10 (caspase 10)
- SHROOM2 (shroom family member 2)
- PDS5A (PDS5 cohesin associated factor A)
- NMB (neuromedin B)
- FASTK (Fas activated serine/threonine kinase)
- SOAT1 (sterol O-acyltransferase 1)
- ZNF771 (zinc finger protein 771)
- SLC67A1-AS (SLC67A1 antisense RNA)
- FSCN1 (fascin actin-bundling protein 1)
- CIZ1 (CDKN1A interacting zinc finger protein 1)

Decreased expression (99):
GSTCD, CHRNA2, ARID5A, TNRC6B, FTO, PODNL1, NUP93, AAAS, LMAN2L, PIN1, HERC5, RPRD2, INPP5E, OAZ2, EFL1, PHLPP1, METTL18, SLC29A2, IFNGR2, TAC3, APOBR, ZDHHC4, EXTL2, SMU1, ARMC7,
RWDD2B, CDK5, PSMC3, PCDHGB5, ICAM3, HILPDA, UGGT1, ZNF189, PAFAH1B3, CCDC47, CDT1, TGIF1, CFL1, VPS28, ACAD8, MGA, TSEN2, PANX1, AP1G2, IFI6, DET1, SLC25A38, C1orf54, MPDU1, IP6K2,
CCL2, IRAK4, TNFRSF12A, NUBP1, KIFC1, TXNDC15, NRGN, STAU2, CHRNA6, TXLNA, PITRM1, AURKB, RRP1, EDC4, EXOC5, SLC2A4RG, PSTPIP1, DPP3, CPNE1, ATG2A, DPF3, SLC27A3, ERI3, JMJD4, FBXL4,
ACOT8, PRCC, NABP2, CD74, LTB, ARHGAP4, PTPN4, INPP1, RAD9A, AACS, IFIT1, SNRNP35, IMP3, CDC34, CSTF3, ZBED1, PRKRIP1, EMC2, MLPH, NCF1C, GINS4, CDKN2AIP, OGDH, TM7SF3
